Set: Mouse gastrocnemius 5 months vs 30 months GSE11291 aging:203
Species: Mus musculus
Database: Enrichr library Aging Perturbations from GEO
Study: GSE11291
Set type: genes differentially expressed between older and younger samples
Resource: http://www.ncbi.nlm.nih.gov/geo/

Up-regulated or higher (248):
Acadm Acly Aco2 Acsl6 Acta1 Actc1 Actg1 Actn2 Acyp2 Adipoq Ak1 Akr1a1 Akr1b1 Aldh1a1 Aldoa Amy1 Ankrd2 Anxa11 Apod Arl6ip5 Atp2a1 Atp5f1a Atp5mc1 Atp5mc3 Atp5me
Atp5mf Atp5mj Atp5mk Atp5pd Atp5pf Atp6v0c Bex1 Cacng1 Calm2 Ccndbp1 Cfd Chchd2 Chrna1 Cilp Ckm Coq9 Cox5b Cox6a2 Cox6b1 Cox6c Cox7a1 Cox7a2 Cox8b Cpne2 Crip1
Cryab Csrp3 Cst3 Ctxn3 Dbi Des Dmpk Dynlrb1 Dynlt1a Ech1 Eef1a1 Eef1g Egr1 Elob Elovl6 Eno3 Etfb Etfdh Fabp4 Fasn G0s2 Gadd45a Gas6 Gm10221 Gm10269
Gm10335 Gm12191 Gm12508 Gm16374 GM19558 GM3601 Gm4076 Gm6402 Gm8225 Gng5 Got1 Gpx1 Gpx3 Gpx4 H2bc13 H3f3b H4c3 Hba-a2 Hint1 Hsd11b1 Hspb1 Hspb6 Hspd1 Ifi27 Igfbp4
Igkj1 Iscu Itgb1bp2 Klhl30 Klhl40 Ldb3 Ldha Lgals1 Lmcd1 LOC100044627 LOC100048552 LOC630855 Mb Mgst1 Mid1ip1 Mrpl23 Mrps21 Mss51 Mustn1 Mybpc2 Myh2 Myh7 Myl12a Myl2 Myl3
Mylpf Myom1 Myom2 Myom3 Myot Myoz2 Mypn Ndufa5 Ndufa7 Ndufa8 Ndufb10 Ndufb3 Ndufb4c Ndufb5 Ndufb9 Ndufs5 Nmrk2 Ogdh P4hb Pdha1 Pdlim3 Pebp1 Pfkm Plin2 Plpp1
Polr2k Pomp Ppa1 Ppia Prdx3 Prdx5 Prpf8 Psmb6 Psmb7 Psmc3 Psmd14 Pvalb Pygm R3hdm2 Rack1 Rbm3 Rgcc Rnaset2b Rnf115 Rpl10 Rpl10a Rpl11 Rpl12 Rpl13 Rpl17-ps10
Rpl19 Rpl21 Rpl22 Rpl22l1 Rpl23 Rpl23a Rpl26 Rpl27 Rpl27a Rpl28 Rpl3 Rpl32 Rpl35a Rpl36 Rpl36a Rpl37a Rpl37rt Rpl38 Rpl39 Rpl4 Rpl41 Rpl6 Rpl7a Rpl9 Rplp0
Rplp1 Rplp2 Rps10 Rps11 Rps12 Rps15 Rps16-ps2 Rps17 Rps18 Rps18-ps6 Rps21 Rps23 Rps25 Rps26 Rps27l Rps27rt Rps28 Rps29 Rps3a1 Rps4x Rps5 Rps6-ps4 Rps7 Rps9 Rras
S100a6 Scd1 Sdhb Sec61g Selenop Slc25a3 Sln Smpx Smyd2 Snrnp27 Thrsp Tkt Tmbim6 Tnnc2 Tnnt1 Tprg1l Tuba1b Uba52 Uqcr11 Uqcrb Uqcrh Vdac2 Vps28

Down-regulated or lower (352):
1110002E22Rik, 2310002L09Rik, 2900097C17RIK, 3000002C10Rik, 4833439L19Rik, Abra, Actn3, Adss1, Agl, Aimp2, Alkbh5, Amd1, Ampd1, Anapc5, Ankrd23, Ap2m1, Aqp1, Arf1, Arl3, Arrdc3, Art1, Asb11, Asb14, Asb15, Asb2,
Asb5, Atg9a, Atl2, Atp1b2, Atp5f1d, Atp5f1e, Atp5pb, BC094435, Bcl6, Bnip3, Bsg, C330006P03Rik, Cacna1s, Cacna2d1, Cacybp, Calm1, Calm3, Camk2g, Cap2, Capza2, Capzb, Card19, Carnmt1, Casq1, Cav1,
Cbfb, Ccdc50, Ccn2, Ccng1, Cct5, Cd24a, Cdc42, Cebpb, Cep20, Cfl2, Chac1, Chrac1, Cish, Cited2, Ckmt2, Clip1, Cltc, Cnbp, Cnep1r1, Cnot7, Col1a2, Cox5a, Cpt1b, Csde1, Csgalnact2,
Ctdsp2, Ctsd, Cystm1, Dcaf11, Dcn, Dctn1, Ddit4, Ddit4l, Ddx5, Dnajb5, Dnajc15, Dnase1l1, Drap1, Dst, Echs1, Eef1a2, Ei24, Eif1, Eif3f, Eif4a2, Eif4g1, Eif5a, Fastk, Fbxo32, Fermt2,
Fitm1, Fkbp3, Fsd2, Fth1, Gabarap, Gapdh, Get3, Ghitm, Ghr, Glo1, Glul, Gm12481, Gm13430, GM19420, Gm2223, Gm2606, Gm2710, Gm3150, Gm5805, Gmpr, Gpam, Gpc1, Gpcpd1, Gpd1, Gpd2,
Gpt2, Gsn, Gstp1, H1f0, H1f2, Hacd1, Hbb-b1, Hdac3, Herpud1, Hipk3, Hivep2, Hjv, Hk2, Hnrnpa2b1, Hnrnpk, Idh3a, Idh3g, Igfbp5, Irs1, Isca1, Itm2a, Ivns1abp, Jph1, Jph2, Kcna7,
Klf9, Klhdc2, Klhdc3, Klhl41, Kpna4, Lgalsl, Lmod2, Lpin1, Macroh2a1, Maf, Malat1, Mapkapk2, Mat2a, Mcrip2, Mdh2, Mgst3, Mlf1, Mlf2, Morf4l1, Morf4l1-ps1, Mospd1, Mpc1, Pfn2, Mrfap1, Msrb3,
Psap, Mtus1, Mybph, Myh4, Mylk2, Mylk4, Naa50, Narf, Ndufa10, Ndufa13, Ndufa9, Ndufc1, Ndufs3, Ndufs6, Ndufs8, Neat1, Nedd4, Nexn, Nfix, Nipsnap2, Nr1d2, Nr4a1, Nrap, Nrep, Nudt19,
Nudt4, Obscn, Odc1, Oip5os1, Otud1, Otud6b, Oxct1, Pabpc4, Paip2, Park7, Pde4dip, Pdk2, Pdk4, Pdlim7, Pfkfb3, Pfn1, Pgk1, Pgm2, Phka1, Phkb, Phkg1, Phlda3, Pin1, Pink1, Pitpna,
Pkia, Plaat1, Plec, Plpp7, Polr2m, Ppargc1a, Ppp1cb, Ppp1cc, Ppp1r14c, Ppp2r3a, Ppp3cb, Ppp3r1, Prkaa2, Prkab2, Prxl2b, Psmd8, Rab10, Rab1b, Rab7, Rabac1, Rad23a, Rcan1, Retreg1, Rfk, Rheb,
Rhoa, Rhoq, Rilpl1, Rmnd5a, Rpl3l, Rpl7, Rpl8, Rps20, Rps8, Rragd, Rsrp1, Rtn2, Rtn4, Rtraf, Ryr1, Sar1b, Scand1, Scn1b, Scn4a, Sdhc, Selenow, Serpinb6a, Sgk1, Shisa2, Skp1,
Slc16a3, Slc25a11, Slc2a4, Slc37a4, Slc38a2, Smco1, Smox, Smr2, Smtnl2, Snhg6, Snrpd2, Sorbs1, Sos2, Sox6, Spop, Srebf1, Srl, Srsf5, Stac3, Stat5b, Stt3b, Styx, Suclg1, Sumo1, Svs4,
Synm, Sypl1, Tab2, Tcap, Tcim, Tcl1b3, Tfb2m, Tfrc, Thbs4, Timp4, Tle5, Tma7, Tmem126a, Tmem147, Tmem38a, Tmod1, Tnni1, Tnni2, Tob1, Tpi1, Trdn, Trim54, Trim63, Tsc22d3, Ttll7,
Tuba8, Twf2, Txlnb, Txnip, Ubald2, Ubc, Ube2b, Ube2d1, Ube2l3, Ubl3, Ucp3, Ugp2, Uqcc2, Uqcc6, Uqcrc2, Uqcrfs1, Vapa, Vbp1, Vdac1, Vdac3, Vegfb, Vgll2, Vldlr, Ybx3, Zbtb18,
Zfand5, Zfp106
